Organism: Homo sapiens
Source: CM4AI KOLF21J CRISPRi Gene Perturbation Atlas, Harmonizome

Up-regulated genes (217):
AADACL3, ADAM12, ADAM7, AGXT2, AHNAK2, AKAP19, AKAP9, ALDH1L2, ALDH8A1, AMDHD1, ANKRD63, APLN, APLNR, APOH, ARG1, ASB8, ASB9, ASPH, ATP6V0D2, AVPR1A, BBOX1, BCL2L1, BCL2L11, BHLHA9, BIN3,
C10orf90, C1orf232, C2orf78, C7, CBLL1, CCDC179, CCDC27, CD34, CD3D, CDC20B, CDSN, CELA3A, CFAP126, CHCT1, CHMP3, CIBAR2, CIMAP1C, CKM, CLCNKA, CLDN9, COX6C, CRX, CTAGE4, CTXND2, CXCL1,
CYP1A1, CYP2C18, DDX11, DDX46, DIMT1, DNAAF1, DNAJB13, DNTT, DRC11L, DYNLRB2, EBAG9, ECPAS, EFCC1, EIF3K, ENPP3, EQTN, ERCC2, ERFL, EXOC3L4, FABP12, FAF1, FAM161B, FAM167B, FAM216B, FAM3D,
FAM9B, FCGR2A, FFAR2, FGR, FOXA2, GAD2, GALR2, GATA1, GFI1, GH2, GJA9, GLOD5, GNAT3, GPD1, GPX5, GTF2A1L, HAPLN2, HCRT, HLA-DPA1, HLA-DQA1, HLA-G, HLF, HNF1A, HOMER3, HSPA14,
HTR3C, IFITM10, IFT54, INSL6, INSYN2B, IP6K3, ITGAL, ITGAM, IZUMO3, KIAA1755, KLHL38, KLK5, KNCN, LAMB4, LIPF, LONRF3, LURAP1L, MAGEB17, MAPK8IP2, MASP1, MID2, MPL, MPP4, MRTFA, MYCT1,
MYEOV, NUTM2F, OAZ2, OOSP3, OPN1SW, OPTC, OR6C4, OXER1, PABPC1L2B, PCDHB11, PCDHGB2, PCDHGB7, PIGR, PITHD1, PLA1A, PLA2G2C, PLA2G2F, PLCXD3, POLE3, POLR2E, PPP1R13L, PROP1, PSKH2, PSMD11, PTPN22,
PTPRH, PYHIN1, RBM44, RDH12, RETREG3, RHPN1, RPRD1A, RSPH4A, S100A2, S100G, SCN10A, SCN3A, SDC1, SERPINB5, SERPINB8, SH3TC2, SHE, SHISA7, SHOX2, SIGIRR, SIGLEC1, SLC16A11, SLC25A52, SLC26A1, SLC31A2,
SLC36A3, SLC45A2, SLFN12, SMIM17, SMIM22, SMIM28, SNRNP35, SNRPD3, SPEGNB, STAT5A, SYCP2, SYN3, TARS2, TAS2R46, TBPL2, TCP11X2, TEKT1, TEX38, TF, TLX2, TMEM106C, TMEM190, TMPRSS11F, TNFRSF13B, TPPP3,
TRIM74, TTC4, TUBA3E, UBASH3A, UBE2NL, UQCC4, VIPR2, VPS13B, VSIG10L2, VSX2, WNT2, ZAP70, ZC3H11B, ZNF467, ZNF569, ZNF695, ZSCAN25

Silenced gene: ZNF92
